# Uqcr10 OE mouse GSE46600 sample 241

Organism: Mus musculus
Source: Enrichr library Gene Perturbations from GEO
Set type: genes differentially expressed after knockdown, knockout, mutation or overexpression of the named gene
Resource: http://www.ncbi.nlm.nih.gov/geo/

Up-regulated or higher (279):
1200015M12Rik, 2700079J08Rik, 3930401B19Rik, A130040M12Rik, Actn1, Actr3, AI314760, AI467606, Akr1b1, Akr1c12, Akr1c13, Apobec3, Apoe, Arf6, Arhgap15, Arl6ip5, Arpc3, Arpc5, Atp5mj, Atp6v1d, Aurkaip1, AY036118, B230214O09Rik, B4galnt1, Bach2,
Btf3, Btg1, Btg2, Btla, Calm1, Calm2, Capza1, Capza2, Ccm2, Ccnd2, Ccr7, Cd2, Cd3d, Cd3g, Cd52, Cd53, Cd69, Cd74, Cd79b, Cdc42se2, Cdipt, Cdk17, Cnbp, Cnih1, Cnn2,
Coro1a, Cox6a1, Cox7a2l, Crbn, Crlf3, Cstf2t, Ctss, Cyba, Cytip, D17H6S56E-5, Dad1, Dapl1, Dctn6, Ddx3x, Dnajc15, Dock11, E430024C06RIK, Eef1b2, Eef1d, Eef2, Efhd2, Eif3e, Eif3f, Eif3k, Eif4a1,
Exosc9, Fam3c, Fau, Fcmr, Fkbp3, Foxn3, Gimap3, Gimap4, Gimap6, Gimap8, Gimap9, Gm10269, Gm10335, Gm10709, Gm11346, Gm12191, Gm12508, Gm13363, Gm13430, Gm5526, Gm6756, Gm8369, Gmfg, Gnai2, Gpi1,
Gpr18, Gpr183, H2-Aa, H2-K1, H2-Q7, H2-T22, H2-T23, H2bc4, Hcst, Higd2a, Hint1, Hmgb2, Hnrnpul1, Hopx, Hvcn1, Ifi209, Ifi213, Ifi47, Ifit1bl1, Imp3, Il2rg, Il7r, Itga6, Itm2a, Itm2b,
Jpt1, Kbtbd11, Kcnn4, Klhl9, Klk8, Laptm5, Lbr, Lef1, Leprotl1, Limd2, LOC100044627, LOC100503721, LOC100504120, LOC100504949, Ly6c1, Ly6d, Ly6e, Mdh1, Mettl23, Mff, Mrpl30, Ms4a1, Ms4a4b, Ms4a4c, Ms4a6b,
Msn, Myh9, Myl12b, Naca, Ndufa3, Ndufv3, Ngdn, Nherf1, Nme2, Noazfp, Nop10, Nop53, Npc2, Npm1, Nsa2, Nt5c, Id3, P2ry10, Paip2, Pcbp2, Pde3b, Pdk1, Pfdn5, Pnp, Pnp2,
Pnrc1, Polr1c, Polr2k, Ppm1h, Psmb4, Psmb6, Ptpn18, Ptprcap, Qdpr, Rabac1, Rap1a, Rap1b, Rbm3, Retreg1, Rp9, Rpgrip1, Rpl11, Rpl14, Rpl18, Rpl19, Rpl21, Rpl22, Rpl22l1, Rpl24, Rpl27,
Rpl31-ps12, Rpl32, Rpl34, Rpl35, Rpl35a, Rpl36al, Rpl36a, Rpl37a, Rpl6, Rpl8, Rpl9, Rplp2, Rps10, Rps13, Rps15, Rps15a, Rps19, Rps20, Rps21, Rps23, Rps24, Rps25, Rps27rt, Rps3, Rps3a1, Rps6-ps2,
Rps7, Rps8, Rps9, Rtp4, Rtraf, S100a11, Saraf, Selenop, Selenow, Sell, Septin7, Sf3b6, Skp1, Slfn2, Smc4, Smim8, Snhg6, Snrpe, Snrpf, Sp3, Srp14, Srp54a, St8sia6, Stk17b, Stk26,
Suclg2, Sun2, Tcf7, Tcp11l2, Tcra, Tdp2, Tgtp1, Thy1, Tmbim6, Tmem14c, Tmem50a, Tmem71, Tomm20, Lcp1, Tprg1l, Tram1, Trav12n-2, Trgv3, Tspan13, Tuba1a, Uqcrb, Uqcrh, Usp38, Usp39, Vamp8,
Wdr82, Xist, Zfp871

Down-regulated or lower (321):
5330406M23Rik, 5830435N17Rik, 5830469G19Rik, 9630010G10Rik, A130064L14RIK, A130071D04Rik, A430102J17Rik, A630023P12Rik, Acap1, Acsl5, Actb, Actn4, Adcy7, Ahsp, AI504432, AI506816, Alad, Alox5ap, Anapc5, Ankrd13a, Anp32b, Anxa1, Aqp1, Arhgap45, Asns,
Atp10d, Atp5f1b, Atp5mc3, Atp5me, Atp5pf, Atp6v0c, BC023969, BC035044, BC094435, Bex3, Birc5, Blvrb, Bsg, C130015C19, C77673, Ca1, Ca2, Calr, Ccnb1ip1, Ccnb2, Ccnl2, Cd24a, Cd3e, Cd48, Cdc20,
Cdc6, Cdca8, Cdk1, Cdk2ap1, Cdk5rap1, Ciao2a, Cks1b, Cks2, Cldn13, Clk1, Cop1, Cox5a, Cox6b2, Cst3, Ctse, Ctsg, Cxcr4, Cyc1, D230044B12Rik, Ddit4, Ddx5, Dek, Dennd2d, Dgka, Dhx9,
Dnajc7, Dynll1, Dynlt1a, E330020D12Rik, Ear12, Eef1a1, Eif2s1, Eif4a2, Eif5a, Elane, Eno1b, Erdr1x, Erh, Ermap, Ero1a, Ezh2, F13a1, Fam117a, Fam98b, Fh1, Fkbp2, Fos, Fth1, Ftl1, Ftl2-ps,
Fus, Gapdh, Gas5, Glrx5, Gm11847, Gm12481, Gm16374, Gm19313, GM19420, Gm19816, GM20120, Gm2897, Gm3373, Gm4354, Gm5643, Gm6402, GM6453, Gm6788, Gm8225, Gnb1, Gnb2, Gng10, Gpx1, Gramd1a, Gsta4,
Gstm5, Gstp1, Gzma, H2az1, H2bc13, H3f3b, H60a, Hax1, Hba-a2, Hbb-b1, Hebp1, Hemgn, Hmbs, Hmgb1, Hmgb3, Hmgn1, Hnrnpa1, Hnrnpa2b1, Hnrnpdl, Hnrnph1, Hnrnpll, Hpf1, Hsp90aa1, Hsp90b1, Hspa5,
Hspd1, Hspe1, Hsph1, Ifi203, Ifitm1, Ifitm2, Ifitm3, Igha, Ighg, Ighg1, Ighg2b, Ighm, Igkc, Igkv6-23, Igkv8-30, Igkv9-120, Iglc2, Iglc3, Iglv1, Igtp, Ikbke, Ikzf2, Inpp4b, Itgb2, Ivns1abp,
Jchain, Klf1, Klra16, Kpna2, Laptm4a, Lat, Lck, Lgals1, Lgals3, Lgals9, LOC100047604, LOC100505027, LOC433053, Ly6a, Lyz1, Lyz2, Macroh2a1, Mcm5, Mcm6, Mcm7, Mcpt8, Metap2, Mki67, Mndal, Mogs,
Morf4l2, Mpo, Mrfap1, Mrpl18, Mtm1, Ndufs1, Nisch, Nptn, Sf1, Nutf2, Oaz1, Oaz1-ps, Odc1, Ogt, Pabpc4, Pabpn1, Pacsin2, Pank4, Pcna, Pfn1, Phf10, Plac8, Plgrkt, Pnn, Ppia,
Ppid, Ppm1g, Prdx2, Prim1, Prpf8, Prr13, Cap1, Prtn3, Psmd14, Psme2, Ptma, Rac2, Ranbp1, Rbl2, Rbmxl1, Rexo2, Rhag, Rhd, Rpa1, Rpl10a, Rpl17, Rpl17-ps10, Rpl27a, Rpl28, Rpl39-ps1,
Rpl41, Rplp0, Rps12, Rps14, Rps17, Rps2, Rps28, Rps6-ps4, Rrm1, Rrm2, Rsrp1, S100a10, S100a4, S100a8, S100a9, Scpep1, Serpina3g, Sgk1, Sirt7, Slbp, Slc25a5, Slc44a2, Smc5, Snord47, Snrpa1,
Snrpd2, Snrpg, Snx3, Srsf2, Srsf5, Srsf6, Srsf7, Ssrp1, Stard10, Stmn1, Sulf2, Supt16, Syngr2, Tbc1d10c, Tceal9, Tcp1, Tfdp1, Timm17a, Tipin, Tlr1, Tma7, Tmem176b, Tmsb10, Tnip1, Tpt1,
Trgv1, Txn1, Tyrobp, U2af1, Ubac1, Ubb-ps, Ubc, Ube2c, Uba52, Uqcrc1, Vcp, Vdac2, Vim, Wdr46, Wtap, Xlr4b, Xpnpep1, Ybx3, Ywhae, Zfas1, Zfp207

Study: GSE46600
